Gene set: CPC016 NPC 24H-strophantine octahydrate-10.0
Species: Homo sapiens
Database: Enrichr library LINCS L1000 Chem Pert
Set type: genes differentially expressed after treatment with a drug or compound
Resource: https://clue.io/

Up-regulated or higher (86):
AGFG2 AGK AKR7A3 ANAPC5 ANKRD17 AOX1 APOOL ARHGAP33 BAX BBS10 BCL6 BTN2A2 C1QA C1QB CCR3 CCT6A CD209 CD84 CEP104 CLN8 COL1A2 COQ8A CTRB2 CTSE CTSL
CTTN CYP46A1 DMWD DR1 DYNC1LI2 EIF3A EMG1 ERAP1 ERG ETF1 EVL FAM234B FRZB GNL3L ICOS IFNA2 ITGBL1 ITPR1 KIF15 KRT19P2 LIPA MATR3 MFSD1 MRM2 MTMR7
MVB12B NBR1 NFIB NPAS1 NPEPL1 NPRL3 NQO2 NR0B1 NR0B2 NR4A2 NRF1 NRXN2 OR10J1 PAX8 PKLR PLXDC1 POU5F1P4 PPP1R14B PSG1 PTMA REEP4 RETSAT RFX1 RPA1 RREB1
SLC14A2 SNHG20 SOX11 SULT1E1 TBC1D1 TBX10 TM4SF1 TRIM44 WNT7A WSB2 ZNF10

Down-regulated or lower (133):
ABCF3 ACSF2 ADGRE3 AJAP1 AKT1 ALDH18A1 ALDH4A1 ALOX5 AP3S2 APBB2 APOC4 APOL5 APPBP2 ARHGAP25 ARHGAP28 ARHGAP33 ARHGAP35 ASIC3 ATP6V0A2 BATF BBLN BLCAP BMP1 BTBD3 BZW1
CA12 CADM4 CALM1 CALM3 CALR CASP3 CASP7 CBFA2T2 CCDC81 CD27 CD7 CDC25A CDK2 CDKL3 CDKN2D CENPC CENPN CEP68 CHKA CLTCL1 CLU CNPY2 COBLL1 COL11A2 COL1A1
COL8A1 CPNE6 CRISP3 CRK CRYBB1 CSPG5 CYFIP2 CYP1A1 DCAF11 DCAF8 DCTN1 DDR1 DHRS2 DNAH17 DNAJB6 DNAJC9 DOCK6 DPY19L2P2 DPYD DRD3 ELAVL1 EML3 ENSA EPX ERBB2
ESPL1 FAH FAM149B1 FAM222B FBXL12 FGF2 FIS1 FN3K FRMPD1 GAPDH GAPVD1 GAS6 GNB5 GTF2H1 HAUS6 HBB HNRNPL HOOK1 IDH2 IDH3G IKBKB KIFBP KPLCE KYAT3 LINC00574
LMF2 LSR MIA2 MTFR1 NAV2 NAXD NTRK2 PLSCR1 POP4 POU2F2 PSG6 PSMC6 PSMD2 PTGER4 PUM2 RAB3A RAB5IF RAI14 RPL39L RPP38 RPS6KA1 SCAND1 SKP1 SMC3 SMG7-AS1
SPP1 STAMBP TGFBR2 TSEN2 UBE3B UTP25 VCL ZNF821
